LJP005 MCF10A 24H-foretinib-10
Homo sapiens, Enrichr library LINCS L1000 Chem Pert

Set type: genes differentially expressed after treatment with a drug or compound
Resource: https://clue.io/

Up-regulated or higher (146):
ACAT2, ADH1B, AHNAK, ALDH6A1, ANG, ANK3, APOD, ARMCX1, ARMCX6, ATP9A, BNIP3L, BTG1, CALCOCO1, CAPG, CBLB, CCNG2, CD9, CD99, CELF2, CFD, CFLAR, CHI3L1, CLDN10, COL10A1, COLEC12,
CREBL2, CRYAB, CRYBG1, CST1, CTSD, CTSK, CXCR4, CYP51A1, DCN, DYNLT3, EIF1AY, ENO2, ERBB3, FABP4, FBLN1, FDFT1, FOXN3, FRY, GABARAPL1, GATA3, GBP2, GDF15, GHR, GLUL, GM2A,
GPC4, GPNMB, GPX4, GSN, GULP1, GUSBP3, H2AC6, H2BC5, HBP1, HECA, HLA-E, HMGCS1, HMOX1, IDS, IFI27, IFITM1, IGBP1, IRF9, IRS2, ISG20, KDM3A, KDM5D, KLHL24, LAMP2, LDLR,
LDOC1, LGALS3, MAF, MAFF, MAN1A1, MAOA, MARCHF2, MME, MSMO1, MTMR11, MUC1, MVP, MXRA5, NDRG1, NEAT1, NFIL3, NMRK1, NOX4, NPC1, NPIPB3, NUPR1, OPTN, ORAI3, PAPSS2, PCBP2,
PECAM1, PIK3IP1, PLCB1, PLPP3, PPL, PRKD1, PROM1, PRUNE2, PTK2B, PTN, RAB5B, RARRES1, RGS2, RNASE4, RORA, RPS4Y1, SAT1, SCD, SCNN1A, SERPINA3, SERPINF1, SGK1, SH3BGRL, SLC2A3, SLC67A1,
SLC7A7, SMA4, SQSTM1, STC1, SYNE2, SYNE3, TFPI, TGFBR3, THBS2, TMT1A, TNFSF10, TPP1, TSC22D3, TUBA1A, VAT1, VCAN, WDTC1, WNK1, YPEL5, ZFP36L2, ZNF91

Down-regulated or lower (106):
ABCE1, ALDH1A3, ANP32E, ASPH, ATP1B1, BAG2, BYSL, CACYBP, CCN1, CCNA2, CCT5, CDC25A, CDC6, CDCA4, CHORDC1, CSE1L, CXCL1, CXCL8, DDX21, DNAJA1, DNAJC9, DTL, EIF2S1, EIF4E, EMG1,
EPCAM, EREG, EZH2, F3, FEN1, FOSL1, GBP1, GINS1, GINS2, GLIPR1, GTPBP4, H4C3, HPRT1, HSP90AA1, HSPA1A, HSPA8, HSPD1, HSPH1, ID1, IL1B, KIF20A, LAPTM4B, MAD2L1, MBP, MCM10,
MCM2, MCM3, MCM4, MCM6, ME2, MELK, MLLT11, MRPL12, MRTO4, MYCBP, NME1, NOLC1, NOP16, NOP56, NRG1, ODC1, PAICS, PARP2, PCNA, PLAT, POLR3K, PPIF, PSMD1, PSMD12, PSMD14,
PSPH, QDPR, RANBP1, RFC3, RFC5, RPA3, RRM2, RUVBL2, SCGB1D2, SCGB2A1, SEH1L, SMC1A, SNRNP25, SNRPB, SNRPG, SRM, SRSF3, SRSF7, TFAM, TFRC, TIMM8B, TMPO, TRA2B, TRMT11, TUBB6,
TYMS, UAP1, UCHL5, VRK1, YRDC, ZWINT
